Organism: Homo sapiens
Source: Enrichr library LINCS L1000 Chem Pert
Set type: genes differentially expressed after treatment with a drug or compound
Resource: https://clue.io/

Up-regulated or higher (57):
- GNL2 (G protein nucleolar 2)
- CDHR1 (cadherin related family member 1)
- TRIM13 (tripartite motif containing 13)
- AKT1 (AKT serine/threonine kinase 1)
- CEP72 (centrosomal protein 72)
- EPB41L2 (erythrocyte membrane protein band 4.1 like 2)
- SNCA (synuclein alpha)
- CPA4 (carboxypeptidase A4)
- C2CD5 (C2 calcium dependent domain containing 5)
- DYNC2LI1 (dynein cytoplasmic 2 light intermediate chain 1)
- BTBD2 (BTB domain containing 2)
- ATP8A1 (ATPase phospholipid transporting 8A1)
- CDH3 (cadherin 3)
- MAIP1 (matrix AAA peptidase interacting protein 1)
- DRD2 (dopamine receptor D2)
- THAP11 (THAP domain containing 11)
- CMAS (cytidine monophosphate N-acetylneuraminic acid synthetase)
- COL8A2 (collagen type VIII alpha 2 chain)
- STX1A (syntaxin 1A)
- EPOR (erythropoietin receptor)
- BCR (BCR activator of RhoGEF and GTPase)
- ERLIN1 (ER lipid raft associated 1)
- STXBP2 (syntaxin binding protein 2)
- HSD17B11 (hydroxysteroid 17-beta dehydrogenase 11)
- HEY1 (hes related family bHLH transcription factor with YRPW motif 1)
- BCL2L14 (BCL2 like 14)
- CREBBP (CREB binding lysine acetyltransferase)
- PPARG (peroxisome proliferator activated receptor gamma)
- ARID5A (AT-rich interaction domain 5A)
- ABCC6 (ATP binding cassette subfamily C member 6)
- RPA1 (replication protein A1)
- DCAF10 (DDB1 and CUL4 associated factor 10)
- ATP2B1 (ATPase plasma membrane Ca2+ transporting 1)
- BTF3P11 (basic transcription factor 3 pseudogene 11)
- FBXL12 (F-box and leucine rich repeat protein 12)
- CCL25 (C-C motif chemokine ligand 25)
- ATP11A (ATPase phospholipid transporting 11A)
- MNAT1 (MNAT1 component of CDK activating kinase)
- RBM15B (RNA binding motif protein 15B)
- CREB1 (cAMP responsive element binding protein 1)
- CYP2W1 (cytochrome P450 family 2 subfamily W member 1)
- FBXO9 (F-box protein 9)
- ERG28 (ergosterol biosynthesis 28 homolog)
- RRP8 (ribosomal RNA processing 8)
- DNAH9 (dynein axonemal heavy chain 9)
- ADH5 (alcohol dehydrogenase 5 (class III), chi polypeptide)
- NR3C1 (nuclear receptor subfamily 3 group C member 1)
- CBLL1 (Cbl proto-oncogene like 1)
- SOX11 (SRY-box transcription factor 11)
- ADCY2 (adenylate cyclase 2)
- EPM2A (EPM2A glucan phosphatase, laforin)
- MVB12B (multivesicular body subunit 12B)
- ADRA2A (adrenoceptor alpha 2A)
- JUN (Jun proto-oncogene, AP-1 transcription factor subunit)
- CDKN2D (cyclin dependent kinase inhibitor 2D)
- GRID2 (glutamate ionotropic receptor delta type subunit 2)
- CYLC1 (cylicin 1)

Down-regulated or lower (23):
- ADGRE3 (adhesion G protein-coupled receptor E3)
- ASIC2 (acid sensing ion channel subunit 2)
- ALOX12 (arachidonate 12-lipoxygenase, 12S type)
- EED (embryonic ectoderm development)
- ATP8B4 (ATPase phospholipid transporting 8B4 (putative))
- DCAF6 (DDB1 and CUL4 associated factor 6)
- TGFBR2 (transforming growth factor beta receptor 2)
- FRS3 (fibroblast growth factor receptor substrate 3)
- DNAH3 (dynein axonemal heavy chain 3)
- COX5B (cytochrome c oxidase subunit 5B)
- CHMP6 (charged multivesicular body protein 6)
- C19orf53 (chromosome 19 open reading frame 53)
- EML3 (EMAP like 3)
- HSPH1 (heat shock protein family H (Hsp110) member 1)
- HTR5A (5-hydroxytryptamine receptor 5A)
- ATP6V1D (ATPase H+ transporting V1 subunit D)
- H2AC6 (H2A clustered histone 6)
- ADGRA2 (adhesion G protein-coupled receptor A2)
- ADAM17 (ADAM metallopeptidase domain 17)
- ARL1 (ARF like GTPase 1)
- DUSP26 (dual specificity phosphatase 26)
- CMA1 (chymase 1)
- CADM4 (cell adhesion molecule 4)

Gene set: CPC006 VCAP 24H-artesunate-10.0
